LJP005 BT20 24H-CGP-60474-3.33
Homo sapiens, Enrichr library LINCS L1000 Chem Pert

Set type: genes differentially expressed after treatment with a drug or compound
Resource: https://clue.io/

Up-regulated or higher (44):
- MCTP1 (multiple C2 and transmembrane domain containing 1)
- STK38L (serine/threonine kinase 38 like)
- SERPINI1 (serpin family I member 1)
- F13A1 (coagulation factor XIII A chain)
- ERBB4 (erb-b2 receptor tyrosine kinase 4)
- SLC1A3 (solute carrier family 1 member 3)
- ATP2B1 (ATPase plasma membrane Ca2+ transporting 1)
- SERPINF1 (serpin family F member 1)
- WT1 (WT1 transcription factor)
- PDGFC (platelet derived growth factor C)
- PCK1 (phosphoenolpyruvate carboxykinase 1)
- SPON1 (spondin 1)
- RAMP1 (receptor activity modifying protein 1)
- CCL20 (C-C motif chemokine ligand 20)
- SPARCL1 (SPARC like 1)
- ACKR3 (atypical chemokine receptor 3)
- FRY (FRY microtubule binding protein)
- H1-2 (H1.2 linker histone, cluster member)
- MMP9 (matrix metallopeptidase 9)
- MYLK (myosin light chain kinase)
- MEF2C (myocyte enhancer factor 2C)
- FEZ2 (fasciculation and elongation protein zeta 2)
- GRIA2 (glutamate ionotropic receptor AMPA type subunit 2)
- TFPI (tissue factor pathway inhibitor)
- ECHDC2 (enoyl-CoA hydratase domain containing 2)
- GPNMB (glycoprotein nmb)
- GAS6 (growth arrest specific 6)
- SLC4A4 (solute carrier family 4 member 4)
- CADM1 (cell adhesion molecule 1)
- SPRY1 (sprouty RTK signaling antagonist 1)
- PLOD2 (procollagen-lysine,2-oxoglutarate 5-dioxygenase 2)
- TIAM1 (TIAM Rac1 associated GEF 1)
- ITGAV (integrin subunit alpha V)
- CHI3L1 (chitinase 3 like 1)
- ASPN (asporin)
- STXBP1 (syntaxin binding protein 1)
- IL6 (interleukin 6)
- ENPP2 (ectonucleotide pyrophosphatase/phosphodiesterase 2)
- CFB (complement factor B)
- ESR1 (estrogen receptor 1)
- HLX (H2.0 like homeobox)
- FST (follistatin)
- SDC2 (syndecan 2)
- ABCG1 (ATP binding cassette subfamily G member 1)

Down-regulated or lower (66):
- ANXA3 (annexin A3)
- ATG3 (autophagy related 3)
- ATMIN (ATM interactor)
- ATP1B1 (ATPase Na+/K+ transporting subunit beta 1)
- B4GALT5 (beta-1,4-galactosyltransferase 5)
- BASP1 (brain abundant membrane attached signal protein 1)
- CAPN6 (calpain 6)
- CCNB2 (cyclin B2)
- CD24 (CD24 molecule)
- CDC20 (cell division cycle 20)
- CDH1 (cadherin 1)
- CLTC (clathrin heavy chain)
- COTL1 (coactosin like F-actin binding protein 1)
- CSE1L (chromosome segregation 1 like)
- CXCL14 (C-X-C motif chemokine ligand 14)
- DNAJB1 (DnaJ heat shock protein family (Hsp40) member B1)
- DSC3 (desmocollin 3)
- FABP4 (fatty acid binding protein 4)
- FGFR2 (fibroblast growth factor receptor 2)
- FHL2 (four and a half LIM domains 2)
- GABRP (gamma-aminobutyric acid type A receptor subunit pi)
- GPX2 (glutathione peroxidase 2)
- GSTP1 (glutathione S-transferase pi 1)
- HOPX (HOP homeobox)
- HOXC6 (homeobox C6)
- IGFBP4 (insulin like growth factor binding protein 4)
- JPT1 (Jupiter microtubule associated homolog 1)
- KLK6 (kallikrein related peptidase 6)
- KRT14 (keratin 14)
- KRT15 (keratin 15)
- KRT17 (keratin 17)
- KRT5 (keratin 5)
- KRT6B (keratin 6B)
- KRT7 (keratin 7)
- LAMB1 (laminin subunit beta 1)
- LTF (lactotransferrin)
- MALL (mal, T cell differentiation protein like)
- MARCKSL1 (MARCKS like 1)
- MKNK2 (MAPK interacting serine/threonine kinase 2)
- MMP7 (matrix metallopeptidase 7)
- NEFH (neurofilament heavy chain)
- NEFL (neurofilament light chain)
- NQO1 (NAD(P)H quinone dehydrogenase 1)
- NRIP1 (nuclear receptor interacting protein 1)
- OLFM4 (olfactomedin 4)
- OPN3 (opsin 3)
- PAX5 (paired box 5)
- PEG10 (paternally expressed 10)
- PKP1 (plakophilin 1)
- PRRC2C (proline rich coiled-coil 2C)
- RARRES1 (retinoic acid receptor responder 1)
- RNPS1 (RNA binding protein with serine rich domain 1)
- S100A6 (S100 calcium binding protein A6)
- S100A7 (S100 calcium binding protein A7)
- S100A8 (S100 calcium binding protein A8)
- S100A9 (S100 calcium binding protein A9)
- SERPINB3 (serpin family B member 3)
- SERPINB5 (serpin family B member 5)
- TACSTD2 (tumor associated calcium signal transducer 2)
- TOP2A (DNA topoisomerase II alpha)
- TPD52L1 (TPD52 like 1)
- TXLNA (taxilin alpha)
- UBE2C (ubiquitin conjugating enzyme E2 C)
- USP22 (ubiquitin specific peptidase 22)
- VSNL1 (visinin like 1)
- ZNF185 (zinc finger protein 185 with LIM domain)
